# LJP006 SKBR3 3H-XMD11-85H-10

Organism: Homo sapiens
Source: Enrichr library LINCS L1000 Chem Pert
Set type: genes differentially expressed after treatment with a drug or compound
Resource: https://clue.io/

Up-regulated or higher (78):
- COL5A2 (collagen type V alpha 2 chain)
- GALC (galactosylceramidase)
- LGALS4 (galectin 4)
- ALDOC (aldolase, fructose-bisphosphate C)
- IFI6 (interferon alpha inducible protein 6)
- TIMP1 (TIMP metallopeptidase inhibitor 1)
- DHCR7 (7-dehydrocholesterol reductase)
- TGFBI (transforming growth factor beta induced)
- LCN2 (lipocalin 2)
- PPP1R3C (protein phosphatase 1 regulatory subunit 3C)
- HMOX1 (heme oxygenase 1)
- MICAL1 (microtubule associated monooxygenase, calponin and LIM domain containing 1)
- NTS (neurotensin)
- IDI1 (isopentenyl-diphosphate delta isomerase 1)
- H1-2 (H1.2 linker histone, cluster member)
- HSPA6 (heat shock protein family A (Hsp70) member 6)
- PELI1 (pellino E3 ubiquitin protein ligase 1)
- H2BC7 (H2B clustered histone 7)
- INSIG1 (insulin induced gene 1)
- REG1A (regenerating family member 1 alpha)
- HTRA1 (HtrA serine peptidase 1)
- SQSTM1 (sequestosome 1)
- MSLN (mesothelin)
- CCND2 (cyclin D2)
- STK38L (serine/threonine kinase 38 like)
- HMGCS1 (3-hydroxy-3-methylglutaryl-CoA synthase 1)
- NT5E (5'-nucleotidase ecto)
- CIRBP (cold inducible RNA binding protein)
- H2BC5 (H2B clustered histone 5)
- GATA6 (GATA binding protein 6)
- VEGFA (vascular endothelial growth factor A)
- OLFM4 (olfactomedin 4)
- HMGCR (3-hydroxy-3-methylglutaryl-CoA reductase)
- TKTL1 (transketolase like 1)
- ATF3 (activating transcription factor 3)
- NR4A1 (nuclear receptor subfamily 4 group A member 1)
- WASHC4 (WASH complex subunit 4)
- CSF2RB (colony stimulating factor 2 receptor subunit beta)
- LGALS1 (galectin 1)
- S100A11 (S100 calcium binding protein A11)
- PTP4A1 (protein tyrosine phosphatase 4A1)
- TM9SF3 (transmembrane 9 superfamily member 3)
- FN1 (fibronectin 1)
- NFIL3 (nuclear factor, interleukin 3 regulated)
- PAPSS2 (3'-phosphoadenosine 5'-phosphosulfate synthase 2)
- H3C10 (H3 clustered histone 10)
- MSMO1 (methylsterol monooxygenase 1)
- LDLR (low density lipoprotein receptor)
- SQLE (squalene epoxidase)
- DDIT4 (DNA damage inducible transcript 4)
- H2AC6 (H2A clustered histone 6)
- H2BC12 (H2B clustered histone 12)
- CXCL1 (C-X-C motif chemokine ligand 1)
- TGM2 (transglutaminase 2)
- G6PD (glucose-6-phosphate dehydrogenase)
- KDM3A (lysine demethylase 3A)
- MUC13 (mucin 13, cell surface associated)
- BTG1 (BTG anti-proliferation factor 1)
- IER5 (immediate early response 5)
- CD44 (CD44 molecule (IN blood group))
- SLC25A36 (solute carrier family 25 member 36)
- DNAJB1 (DnaJ heat shock protein family (Hsp40) member B1)
- RUBCNL (rubicon like autophagy enhancer)
- SGK1 (serum/glucocorticoid regulated kinase 1)
- DDX42 (DEAD-box helicase 42)
- FCGBP (Fc gamma binding protein)
- VIM (vimentin)
- H2BC12L (H2B clustered histone 12 like)
- RPS4Y1 (ribosomal protein S4 Y-linked 1)
- CDKN1A (cyclin dependent kinase inhibitor 1A)
- SAT1 (spermidine/spermine N1-acetyltransferase 1)
- BAG3 (BAG cochaperone 3)
- S100A10 (S100 calcium binding protein A10)
- TUBB2A (tubulin beta 2A class IIa)
- SFRP1 (secreted frizzled related protein 1)
- NCAM1 (neural cell adhesion molecule 1)
- CD74 (CD74 molecule)
- SCD (stearoyl-CoA desaturase)

Down-regulated or lower (48):
ACTA2, ALCAM, ANK3, BHLHE41, CAMK2N1, CCL2, CCN3, CLU, CP, CXCL14, DCLK1, DNAJC12, EFHD1, EPCAM, ERG, FAS, GARRE1, GBP2, GUCY1A1, HOXB2, IGHM, IGKV1-5, IGKV4-1, INHBB, ITGBL1,
KRT17, KRT7, LPAR1, MAP1B, MB, MLPH, NFIB, NUP62, PIEZO2, PIP, PPA1, PRKCD, RBP1, S100A2, SELENOP, SFTPB, SMAD3, SORL1, TGFB3, TLR2, TM4SF1, TNFAIP6, XBP1
